Organism: Rattus norvegicus
Source: Enrichr library DrugMatrix
Set type: genes differentially expressed in rat or human cells and tissues after a compound
Resource: https://ntp.niehs.nih.gov/drugmatrix/

Up-regulated or higher (314):
Ostf1, Ghdc, Cops9, Idi1, Tpt1, Rida, Mbl1, Srsf11, Camk1, Cavin3, Hmgcr, Sdc2, Sult2a1, Ilk, Akr1d1, Smco4, Cebpa, Eef2, Park7, Lurap1l, Psmb10, Fahd1, RGD1561181, Rdh5, Uox,
Eif3g, Nptxr, Mrpl15, Rps19, Foxa2, Ccdc126, Slc66a2, Apoa1, Taldo1, Tmed2, Enpp2, Nsdhl, Nudt16l1, Sar1b, Bola1, Hspb3, Kdelr1, Bacc1, Prdx1, Rpl10, Serpina10, Cope, Dgat2, Ppp4r3a, RGD1565157,
Ndufv2, Rab11a, Npm1, Slc37a4, C1qa, Hpn, Stmp1, Ftcd, Ctdsp1, Serpina11, Cpb2, Gstm1, Gsta3, Vps29, Dpys, Mpnd, Psmb3, Mrps5, Echs1, Dmgdh, Plg, Tbca, Mrpl28, Azgp1, Rarres2, Rnase4,
Hsd17b2, Tmt1a, Apcs, Sparc, Klkb1, Fh, Fdft1, Slc2a2, Hsd17b6, Acadl, Erlin1, Imp4, Tmem254, Orm1, Erp29, Mvk, Pdia4, Abcc6, Akr1c14, Pld2, Stat2, Decr1, Inhbe, Papss1, Rps6,
Perp, Prodh2, Peli1, Atp5f1d, Jagn1, Slco2b1, Fabp1, Trir, Mgat3, Sft2d1, Mrpl14, Fetub, Rpl23, Rps11, Cfi, Nupr1, Fmo3, Nrep, Canx, RGD1565889, Grn, Plac8, Acss2, Banf1, Rbp1,
RGD1309362, Ak2, Mvd, Fbp1, Mat1a, Mapk10, Psmd3, Dapk1, Apoa5, Timm13, Gamt, Fasn, LOC685548, Stac3, Cth, C4bpa, Coq9, Eci3, Glod5, Serpind1, Lgals8, Vtn, Cyp2a2, Afg3l2, Vamp4,
Cd302, Aacs, Mtarc2, Apoe, Upb1, Pex19, Itih3, Isoc2b, Ebp, Col4a1, Apoa2, Ang, Mrps18b, Psmd4, Stbd1, Rnf139, Nlgn2, Gclm, Lrp1, Sult1e1, C5h1orf210, Fmo1, Hspa8, SULT1C1, Sdf2l1,
Snrnp25, Nit2, Cyp51, Cnn3, Serpina3c, Thnsl2, Abhd14b, Cyp3a18, Asgr1, Cldn3, Tars2, Bri3, Comt, Sars1, Adprs, Scn4a, Slc25a20, Exosc4, Gnpnat1, Ces1c, Nit1, Swi5, C13h1orf115, Stard10, Rcl1,
Acox1, Scp2, Asxl1, Cdip1, Tprg1l, Cpq, Shmt2, Psma2, Rnd2, Dhrs1, Tst, Alb, Grpel1, Rpl39, Baat, Acly, Psma4, Tmem176a, Lss, Phb2, Samm50, Hadh, Mrps12, Cyp4f6, Capn15,
Acads, Pcyt2, Hspb8, Prdx2, Hhex, Alpk3, Pnp, Fads2, Mpc1, Msmo1, Gadd45gip1, Csad, Cyp2e1, Herpud1, Tmbim6, Pawr, Cyp7a1, Itih4, Hnrnpk, Cdo1, Pitpnb, Tsku, Sgta, Selenop, Ndufb8,
Fads1, Slc22a18, Sdhb, Lrp11, Selenbp1, P4hb, Slc25a30, Ung, Cdc42bpa, Sccpdh, Copz1, Plbd1, Col18a1, Fahd2a, Clec4f, Nudt4, Fgb, Mtarc1, Anapc2, Katnbl1, Msrb1, Amacr, Apoc1, Popdc2, Faap24,
Tmem205, Hmgcs1, Serpina3m, Adora3, Myh9, Tob2, Hacl1, Slc10a1, Fgf9, Sc5d, Hexa, Yrdc, Emc10, Hspa5, Ammecr1l, Cox7a2l, Slc35f5, Ndufs7, Ndufb7, Serpini2, Sephs2, Mgat4b, Emc3, Dstn, Pip4p1,
Serping1, Pyroxd2, Pbld1, Adra2b, Spp2, Psme1, Sds, Pfkfb1, Lrba, Tars1, Cyp2f4, Tmem223, Acadvl

Down-regulated or lower (286):
Mif, Nme3, Cyp1a2, Txn1, Tmem14c, Zfp36l1, Alcam, Ankrd13c, Acsl4, Vdac2, Son, Babam2, Nme2, Inmt, Tat, Gc, Pklr, Slc25a25, Mrfap1, Araf, Ola1, Pnrc1, C1qb, Nr1h4, Dlc1,
Rps7-ps20, Gnmt, Myd88, Psme2, Gk, Ibsp, Rps20, Uqcrh, Stmn1, Bach1, Parp16, C3, Cib2, Pemt, Gdi2, Plpp3, Kdelr2, Gck, Chst10, Pts, Esd, Hal, Selenof, Cycs, Bkgd,
Atp5f1c, Notch2, Nipsnap1, Amfr, Tmed9, Ndufa3, Rbis, Ugp2, Gabarap, Mag, Gstt3, Abcb11, Hp, Slc7a9, Rpl35a, Cpeb4, Dab2ip, RGD1564906, Plau, Gjd2, Aox1, CES5, Atp5f1a, Pabir1, Slc39a8,
Gstp1, Aadat, HSD3B, Atp5mc1, Pecr, Rps8, Sult1a1, Prph, Pacc1, Kcna2, Glul, Pgam1, Eif3h, Cxcl12, Usp18, Depp1, Rbbp7, Rpl6, Arf4, Eef1b2, Slc22a1, Cyp2c11, Ndufa5, Isca2, Ugt2b15,
Oas1k, Cxxc5, Aldh3a2, Cox5a, Akr1a1, Urod, Lman1, Tmem147, C9h2orf69, Slpi, Slc27a2, G0s2, Sod1, Rps3a, Akr7a3, Ppif, Cd14, Naxe, Osgin1, Gbe1, Smad5, Apoo, Igfbp3, Ppa1, Cmtr1,
Clta, Ube2l6, Hspe1, Cideb, Rrp7a, Rpsa, Bmal1, Nt5e, Cela1, Fbxo9, Cd74, Khk, Ccdc47, Urah, Timm10, Ube2b, Secisbp2l, Tmed7, Gckr, Ethe1, Vegfa, Psma6, Sert1, Ldhal1, Napa,
Hand1, Tgoln2, Mrps7, Stt3b, LOC120101643, Kmo, Dmac1, Fkbp1a, Tpcn1, Etnk1, Atp6ap2, Gda, Akap4, Acaa2, Enpp3, Cdipt, Fabp7, Tmem97, Bckdhb, Bzw1, Ubl3, Clpx, Wfdc2, Pfdn1, Msantd4,
Serpina3n, Pxmp2, Atp5mc3, Adh1c, Ccl6, Cyp2c22, Pgap6, Cox7b, Pon1, Cd1d1, Anpep, Rita1, Hypk, Npc2, Cisd1, Serp1, Gfm1, Avpr1a, Ptcd3, Rpl18, Rbm8a, Ran, C2, Rpl12, Abtb2,
Serf2, Ca3, Hrg, Rdh16, Psmb4, RT1-Da, Dst, Nfib, Immt, Hmgn1, Uggt1, Lage3, Acsl1, Sod2, Auh, Cyb5a, Lcat, S100b, Ninj1, Adipor2, Inpp5b, C1h11orf58, Cdh17, Ugdh, Dnajc15,
Rps17, Fbxw5, Marchf6, Insig2, Cpn1, Pigr, Fkbp11, Cmc1, Tyrobp, Ppp1r3c, Pck1, Asgr2, Prodh1, Tbce, Id3, Lrp6, S100a16, Ubr5, Id2, Rpl29, Map2k5, Psmg1, Gnb1, Micos10, Tcp1,
Gusb, Lyplal1, Dpm2, Ephx2, Kank1, Timm8a1, Mtss1, Mgst1, Pah, Sec11a, Ahcy, C1qbp, Rack1, G6pc1, Klc4, Clcn1, Ldha, Aadac, Sigmar1, Etfb, Chpt1, Itpa, Gpha2, Pttg1ip, Lamp2,
Ndufb11, Diaph1, Hprt1, Osbpl9, Ddx6, Retsat, Pgk1, Icam1, Pfdn5, Nfe2l2, LOC302085

Set: Cerivastatin-0.05 mg/kg in Corn Oil-Rat-Liver-1d
